Organism: Homo sapiens
Source: CM4AI KOLF21J CRISPRi Gene Perturbation Atlas, Harmonizome

Up-regulated genes (251):
ABCA9, ACKR3, ACTG2, ADH4, ADRA2B, AGTR1, ALX4, ANKRD40CL, AOC3, APBB1, APOL3, AQP4, ARL5C, ATG16L1, ATP6V0D2, AVP, BAALC, BARX2, C11orf16, C11orf86, C12orf76, C1QTNF12, C1QTNF9, C3orf80, C6orf163,
CAMK2B, CARD9, CCDC92, CCNO, CCNP, CD200, CD300A, CDC14A, CDH26, CDK3, CDKN2B, CFAP276, CFHR4, CHP2, CIST1, CLIP4, CLXN, CNR2, CNTD1, COX7B2, CPN1, CRACDL, CRYGB, CYP2A13, CYP4F12,
DAPL1, DGKA, DHH, DRICH1, DUSP9, DYDC1, ECM1, EFCAB12, EGFL6, EIF3CL, ENAH, EPHA3, ERFL, ERICH2, ETV7, EXOG, FAM107A, FAM43B, FBXO47, FIG4, FMO3, FNDC8, FOXE3, FOXJ1, FOXP2,
GH2, GIGYF1, GLIPR1L2, GMFG, GRP, GTF2IRD2, GYS2, H2BW2, HAS1, HCST, HEY1, HLA-G, HPCAL4, HSD3B7, HTR2B, HUWE1, IDI2, IER5L, IFIT1B, IFIT2, IFNK, IGFL3, IHH, IL23R, IQCF3,
ITSN1, JAML, KCNA5, KCNC2, KCND3, KCNK6, KCNMB2, KHDC1L, KIAA0825, KLF5, KLLN, KPNA7, LAMTOR2, LEKR1, LENEP, LETM1, LIF, LMO2, LNX2, LOC124903372, LRRC43, LTBP2, MACF1, MAGEA12, MAST2,
MINDY4, MLN, MRPS23, MSANTD3, MSC, MSMP, MUCL3, MYL2, MYO1A, NHS, NICN1, NIM1K, NKPD1, NLRP6, NME8, NOX3, NPSR1, NR1H2, NR4A3, NRAP, NUDT12, NUFIP2, ODAD1, OR2A42, OR2A5,
OSBPL7, OTOP2, OXER1, P2RX1, PADI1, PADI3, PATE2, PCDHA6, PCDHAC1, PDE6A, PEAR1, PIK3R2, PITX3, PLA2G2C, PNMA8C, PODNL1, POLDIP3, POLR2C, POU2F3, PPM1B, PROM1, PYGO1, RAI1, RASAL3, RDH16,
REEP6, REM1, RGS4, RIMKLA, RIOK3, RNF112, RPS12, RRP36, RWDD2A, S100G, S100Z, SAMD3, SCN10A, SDR16C5, SH3KBP1, SHC4, SLC13A5, SLC22A6, SLC24A5, SLC25A2, SLC41A1, SLC51B, SLC6A2, SLC6A3, SLC8A3,
SMARCD1, SMARCD3, SP5, SPATA12, SPDEF, SPHKAP, SPMIP3, SPP2, SPR, SPTBN5, SRL, SSTR5, STMND1, STRC, SYT4, TAS1R3, TBC1D28, TBCA, TBPL2, TBXA2R, TEDDM1, TEX53, TIE1, TIMD4, TMEM187,
TMEM233, TMEM40, TNFSF10, TNNI1, TP53BP1, TPH1, TPTE, TRPM8, TSHB, UBXN10, UPK1B, UPK3B, USP28, VSIG10, VSIG10L2, VWA5B2, WNK1, WNT8B, XCL2, ZFAND6, ZFP28, ZMAT5, ZNF217, ZNF804B, ZNF98,
ZSCAN4

Silenced gene: GRAMD4
